# SMAD3 (DataSet_01_249)

Organism: Homo sapiens
Source: KnockTF
Method: differential expression after knockdown or knockout of a transcription factor or cofactor; direction is not given

Most changed genes, in the source's order (500):
COL2A1 A2M HTRA1 GSTT2 ARHGAP18 DKK3 GPX2 SAT1 FST C4BPA CLEC16A CEACAM1 RASL11B TSPAN8 CXCL6 NCF2 DUSP6 CD74 WDHD1 ADAM9 APOC3 MMD AFF3 CDKN1A DDB2
TNC ALDH1A1 ASS1 DELE1 ACSL4 GPR157 MAN1A1 GADD45B AP1M2 COL9A3 PIMREG F5 DLK1 MAOB DNAJC10 RPL7L1 OLFML3 VTN RAB3B MTUS1 SLC12A2 STT3B TIMP1 AMDHD1 GMDS
PAH PRKAR1A UGDH CPD GUCA2A CDKN1C ABCD3 CD46 NUAK2 SMAD3 CSF1 FSTL3 BMP1 HMGA2 PLS3 SEMA3G UACA EXTL2 PKIG LMAN1 COL18A1 BAAT MAF KRT23 IGFBP7
MAP3K10 KRT80 PDGFRL TRIM47 ATF2 ATP13A3 AMACR PITPNC1 DPP4 GALNT1 C2CD5 OSBPL8 SERPING1 LUM ATP2B1 CASD1 OSBPL9 SERPIND1 CP MIB1 ST7 NLRP1 LRRC75B LINGO1 LAMP2
IGFBP3 ZBTB38 MBTD1 SUCO RAD52 STARD10 DUSP26 C12orf42 SLC4A4 C5orf34 SLC18B1 FBP2 SPHK1 PALB2 CHML STAG2 THBS4 LDHA PIK3IP1 ZNF592 SMAD5 PER1 CLCN3 AASDHPPT B3GNT5
MPZL3 POLD4 SH3D19 LAMTOR5 ACOX3 ACAT1 FKBP5 DAB2 RBM47 TMEM263 NT5DC2 SEC23IP TCEA2 FABP1 PEG10 TMED5 BTG1 MAL2 LIPA CTSC YTHDF3 ERP27 SEC63 SLC7A2 SCYL2
PAICS CDH10 STAT1 DCBLD2 AIFM1 COTL1 TOX3 OTUD4 ZNF644 RHBDF2 GRB14 ITGAV USP37 AMOTL2 MLXIP DENND11 TMEM51 ADD3 COBLL1 SRBD1 CXCL1 NADK2 ATP6V0B NUDT18 CKB
CTR9 TOMM70 GJA1 ALG6 RRM2B NR1H4 IPO8 SNX13 CTSL NAT14 MPZL2 MYO1B CD164 EIF4E ARL4D EHBP1 PBX1 ATP8B1 P3H2 WEE1 RBPJ TMEM185A TMED2 ABHD3 JAML
PLEKHG4 GYPC ICAM1 ST6GALNAC2 SLC40A1 SELENOM ENO3 NR1D2 GABRA2 ZMYND19 AFTPH ADAM10 CTBP2 CCDC14 BAMBI TFF3 HS6ST2 LPIN2 ASF1A MCFD2 ABCE1 PLPP3 RICTOR SLC35F5 FAM217B
EFEMP2 NDC1 LRRC8D C8B ROCK1 ADRA2C INSIG2 C1GALT1 LTBP3 RBBP4 SCRT1 EMG1 DDX3X MEIS1 GLUD1 MOSPD1 NEFM TBX19 AKAP12 CRYZ TGFBI BCAT1 USP34 CGNL1 SMG6
KLF6 CRIP1 FARP1 CLINT1 HYCC1 MYO10 S100A14 OLFML2A SLC4A7 PHLDA1 ARF6 THOC2 PTP4A2 PKIB ADGRG1 ARHGAP12 POLR2G NR0B2 PPIG TOP2A GMIP TAF9B PEX16 FAM111A SLC12A4
SCAMP1 ARID4A SLC16A1 TP53INP2 PPHLN1 SASS6 LIMA1 CMC2 FBXL3 DNASE1L1 TSKU ORMDL2 GINS1 PRKAR1B PPP4R3B GSPT2 SMG1 CXADR HMG20A PPP1R26 OPA1 GYG2 CCNG1 ZMYM2 GPHRB
SCP2 TRIM37 CFL2 CD47 ABAT YWHAZ ARHGEF18 MATR3 PICALM TCEA1 HKDC1 GLCE RHOD NIBAN2 FAM20C GOLPH3 IBTK BTF3L4 STARD4 TXNRD1 H2AX GDPD3 JCAD ZMIZ1 ITGAX
TMEM41B SIGIRR ALDH9A1 DUSP23 SLC25A31 PLK2 VIRMA DENND3 UFM1 GBE1 TBC1D23 DDA1 ITPK1 PUM2 GFPT1 LILRB4 IMMP2L ERBB2 KLHDC8B LPP ACSS3 TSN NPEPPS GTF2A1 SMARCAD1
DCK CTDSPL2 CDC27 TMEM245 PABIR2 MAP4K2 GINS2 GGCX ACADM CCNE2 LCOR SERPINF1 KBTBD7 ANLN TMEM131 LONP1 SERPINF2 VPS26A RB1CC1 DHRS3 EMP2 TPP2 VWCE GPX3 RP2
GNPAT ZFAND6 RGS2 MAN2A1 ONECUT2 GDI2 ADGRL2 MRPS23 GOPC RBBP7 ATP6V1F DIPK1B SGO2 CCDC88A CDC50A NCOR2 HLA-F DOCK7 PID1 HLA-DQB1 CTSV PDGFRA NAB1 SERPINA5 TESC
BLOC1S6 SLMAP ZMIZ2 GFRA1 SEC24D TFAM VEZT TFPI SEM1 PRIM2 ZCCHC9 POLR2J PDGFA XPOT ROBO2 ST13 FAIM GPR39 TSPAN6 NKRF CDIN1 ENPP2 CUTC ECT2 FADS3
LARGE2 PHF3 TXNL4A ERRFI1 EXOC1 DBR1 GTF2IRD1 APAF1 ATP2C1 DMPK GLA FGB C21orf91 DNAJC3 MFAP2 DMD AAK1 CCND1 PPP1CC TTC13 CCDC47 ZNF84 PHKA2 GOLM2 CPNE3
MOB1B BTBD10 GRIA3 SERPINB1 TPP1 USP1 UCHL1 GSPT1 FILIP1L MSN PRKAA2 ITGA1 PPP4R3A FOXM1 SSR1 CSRP1 CRLF1 BCLAF1 UXS1 KPNA1 NFXL1 MTARC1 ZMPSTE24 GCA SCARB2
RUSC2 CFB MEGF9 ZC3H7A MSRA ACOT2 COQ10B AUTS2 PAXX SSBP2 SEPHS2 PRAP1 INPP5E KYAT3 TBL1XR1 PRDX4 NMD3 TMEM123 PDE8A CLCN5 KMT2D NUFIP2 VPS51 PJA1 TM4SF4
